Neurog3 Conditional expression (induced with doxycycline) mouse GSE3653 sample 2290
Mus musculus, Enrichr library Gene Perturbations from GEO

Study: GSE3653
Set type: genes differentially expressed after knockdown, knockout, mutation or overexpression of the named gene
Resource: http://www.ncbi.nlm.nih.gov/geo/

Up-regulated or higher (358):
1110004F10Rik Abracl Acat3 Acp1 Acta2 Actc1 Adss1 Ahcy Akr1a1 Alyref2 Apoe Arl6ip1 Arpc1a Asnsd1 Atp5f1a Atp5f1b Atp5if1 Atp5mc3 Atp5mf Atp5pb Atp5pd Atp5po Atp6v1f Atp6v1g1 Atraid
Basp1 BC094435 Bex2 Bex3 Birc5 Blmh Bnip3 Bnip3l Bsg Bzw1 Cadm1 Calm2 Cct5 Cct7 Cct8 Cdc34 Cdc37 Cdk2ap1 Cdk4 Cdkn1c Chchd1 Chchd2 Chgb Chmp2a Cks1b
Cnpy2 Coa3 Cope Cops4 Cops5 Coq7 Cox5b Cox7a2 Coxfa4 Cpe Crabp2 Crmp1 Csde1 Csnk2b Csrp2 Cst3 Ctnnb1 Ctsl Dcaf13 Dctn3 Dctpp1 Ddah2 Ddit4 Dll3 Dnaja1
Dstn Dusp4 Dynlrb1 Dynlt1a Eapp Echs1 Eef1a1 Eef2 Eif3c Eif3d Eif3k Eif3m Eif4a1 Eif6 Emb Emg1 Eno1b Erh Exosc7 Fabp5 Fam162a Fau Fbl Fdps Fkbp4
Flna Ftl1 Ftl2-ps Fundc2 Gabarapl1 Gapdh Gars1 Get3 Glrx5 Gm10221 Gm10269 Gm10293 Gm10335 Gm10709 Gm11847 Gm12508 Gm16409 Gm2710 GM3601 Gm4076 Gm5526 Gm5643 Gm9790 Gng3 Golm1
Got1 Gpc3 Gpi1 Gpx1 Gsta4 Gyg1 H1f0 H2ac23 H2az2 H3f3a H3f3b Hba-a2 Hba-x Hbb-bh1 Hbb-y Hmgb1 Hmgb3 Hnrnpa1 Hnrnpab Hnrnpf Hsbp1 Hsd17b10 Hsp90ab1 Hspa8 Id1
Idh3g Igf2 Igfbp2 Ik Immp1l Jpt1 Kars1 Krt18 Ldha LOC100048552 LOC100505088 LOC630855 Maged1 Maged2 Magoh Malat1 Manf Map1lc3b Mdh1 Mdk Med31 Med4 Mest Mrpl12 Mrpl18
Mrpl20 Mrpl24 Mrpl32 Mrpl42 Mrps22 Msmo1 Mtch1 Myl6 Myl7 Mzt2 Naca Ndufa2 Ndufa6 Ndufa9 Ndufb3 Ndufs2 Ndufs3 Ndufv2 Nedd4 Nedd8 Neurod1 Neurog3 Nhlh2 Nme1 Nsa2
Nsun2 Nt5dc2 Oaz1-ps Id3 Pafah1b3 Parl Pcbp4 Pcna Pdcd6 Pdha1 Pfdn5 Pfdn6 Pfn1 Pgam1 Pgk1 Phax Phb1 Pin4 Pkm Plrg1 Pnp2 Polr2g Polr2h Pomp Pop4
Ppib Ppid Ppp1r14a Prdx2 Prmt5 Prom1 Psma2 Psma4 Psma6 Psma7 Psmb1 Psmb3 Psmb4 Psmb5 Psmb6 Psmb7 Psmc3 Psmc5 Psmd12 Psmd2 Psmd4 Psmd6 Psmd8 Psme2 Pmp22
Rack1 Ramac Ranbp1 Rars1 Rfc3 Rpl10 Rpl11 Rpl12 Rpl14-ps1 Rpl18 Rpl18a Rpl19 Rpl26 Rpl3 Rpl32 Rpl34 Rpl36a Rpl4 Rpl5 Rpl6 Rpl7 Rpl7a Rpl8 Rplp0 Rps15
Rps2 Rps25 Rps3 Rps3a1 Rps4l Rps5 Rps7 Rps9 Rrm1 Rrp1 Rsl1d1 Rtca Rtn1 Sdf2 Sdhb Sec13 Sec61g Selenoh Selenok Serf2 Sf3a3 Sf3b6 Sinhcaf Skp1 Slc25a4
Smu1 Snrnp25 Snrpb2 Snrpd1 Snrpd2 Snrpg Snu13 Acat2 Sod1 Spcs1 Spcs2 Sqstm1 Srp19 Srsf5 Ssna1 Ssrp1 Stmn1 Stmn2 Stmn3 Stoml2 Sugt1 Sumo3 Taf9 Tagln3 Tars1
Tceal8 Tceal9 Tcp1 Tecr Tma7 Tmem147 Tmem234 Tmsb10 Tmsb4x Tnnc1 Tnni1 Tpi1 Tpm1 Tpm4 Trappc1 Trh Tspan3 Ttc3 Tubb2a-ps2 Tubb3 Ubxn1 Uqcrc1 Uqcrc2 Uqcrh Urod
Use1 Vbp1 Vcp Vdac2 Vps28 Wdr74 Ywhaz Zwint

Down-regulated or lower (242):
1110038B12Rik, Actg1, Actr3, Akap12, Anp32b, Arhgdia, Asns, Atf1, B230214O09Rik, Bex1, Brd4, Btg1, C1qbp, Calr, Capza1, Cbx3, Ccn2, Cct6a, Cd24a, Cd81, Cdh11, Chchd10, Chsy1, Cited2, Cks2,
Cnbp, Col3a1, Col4a1, Cox5a, Cox6a1, Cs, Csnk1a1, Ddx17, Ddx5, Dek, Dhx15, Dhx16, Dhx9, Dppa5a, Dynll2, Eef1b2, Ei24, Eif1, Eif2s2, Eif3f, Eif4a2, Eif4g2, Eif4h, Eif5a, Erdr1x,
Ero1a, Ewsr1, F2r, Fkbp1a, Fkbp3, Fscn1, Fubp3, Gcsh, Gja1, Gm10268, Gm12191, Gm12481, Gm13363, Gm13430, GM19420, Gm19579, Gm2897, Gm3150, Gm3373, Gm5805, Gm6402, Gm6788, Gm8203, Gm8225, Gnai2,
Grsf1, Gstp1, H2ax, H3f5, Hmgcs1, Hmgn2-ps1, Hnrnpa0, Hnrnpa2b1, Hnrnpd, Hnrnph1, Hnrnpk, Hspe1, Ifitm1, Igf2bp2, Impdh2, Kdelr2, Khdrbs1, Klf2, Kpnb1, Lbr, Ldhb, Lmnb1, LOC100044627, LOC100503055, LOC100503721,
LOC100504949, Lrrc58, Lsm5, Marcks, Marcksl1, Mat2a, Matr3, Meg3, Mettl9, Morf4l2, Mrfap1, Mrpl52, Mt1, Mt2, Mtm1, Myl12a, Naf1, Ndufa13, Nr2f1, Sf1, Oaz1, Odc1, Pabpc1, Pabpn1, Paics,
Pam16, Pcbp1, Pcbp2, Pcolce, Pdcd4, Phb2, Phlda1, Pltp, Ppp1cb, Ppp2r1a, Prdx1, Psmc4, Ptch1, Ptges3, Ptma, Rad21, Ran, Rbbp4, Rbbp7, Rbmxl1, Rhox5, Rnps1, Rpl10a, Rpl13, Rpl14,
Rpl15, Rpl17, Rpl21, Rpl23, Rpl23a, Rpl27, Rpl27a, Rpl28, Rpl31-ps12, Rpl35, Rpl35a, Rpl36, Rpl37rt, Rpl39, Rplp1, Rplp2, Rps10, Rps11, Rps13, Rps14, Rps16-ps2, Rps17, Rps18, Rps18-ps6, Rps20,
Rps21, Rps24, Rps26, Rps27l, Rps27rt, Rps28, Rps29, Rps6-ps2, Rps6-ps4, Rps8, Rpsa, Rrm2, S100a11, Sall4, Scpep1, Selenop, Sem1, Set, Sf3a2, Sfpq, Sgk1, Spp1, Slc25a3, Slc25a39, Slc2a3,
Snhg6, Snhg8, Snord47, Snrpb, Snrpe, Snrpf, Snx3, Sox2, Sparc, Spin1, Srm, Srrm1, Srsf1, Srsf2, Srsf6, Srsf7, Ssr3, Sumo2, Tcf7l1, Tkt, Tmed2, Tmem165, Tomm20, Tomm6, Tpt1,
Trim28, Tuba1b, Txn1, Uba2, Ubap2, Ubc, Uba52, Vapa, Vdac1, Vim, Wsb1, Ybx1, Ybx3, Ywhae, Zfas1, Zfp42, Zfp600
